Organism: Homo sapiens
Source: Enrichr library RummaGEO DrugPerturbations 2025
Set type: genes differentially expressed after treatment with a drug or compound
Resource: https://rummageo.com/

Up-regulated or higher (1248):
AAAS, AATF, ABCA2, ABCB9, ABCC1, ABCF2, ABHD15, ABRAXAS1, ACAD10, ACOX2, ACP2, ACP6, ACSS1, ACTR3B, ADAM17, ADAM22, ADAMTS15, ADAMTSL4, ADAP1, ADCY6, ADGRE5, ADISSP, ADNP2, ADORA1, ADORA2B,
ADPRHL1, AFAP1, AFDN, AFG2B, AGAP3, AGPS, AGRN, AHRR, AIF1L, AKAP1, AKIP1, AKIRIN2, AKR1B1, ALDH3A2, ALDH3B1, ALG3, AMIGO2, AMMECR1, ANAPC16, ANK3, ANKH, ANKS3, ANKS6, ANO6, ANP32B,
AP4E1, APMAP, APOL6, ARAF, ARF3, ARF5, ARFGAP2, ARHGAP1, ARHGAP18, ARHGAP22, ARHGAP26, ARHGAP29, ARHGEF4, ARL2, ARRDC2, ARSI, ARSJ, ASB13, ASIC1, ASNS, ASPHD2, ATF4, ATF7, ATG13, ATG9A,
ATL2, ATP5MC2, ATP5PB, ATXN1, ATXN7L2, AXL, AZGP1, AZIN2, B3GALNT2, B3GAT3, B3GNT5, B4GALNT3, B4GALNT4, B4GALT1, B4GALT2, B4GALT3, BACE1, BACH2, BAG1, BAG2, BANF1, BCAT1, BCKDHA, BCL7B, BCL9L,
BEND6, BET1L, BFSP1, BICD1, BIN1, BIN3, BMAL2, BMF, BMP1, BRAT1, BRD2, BRIX1, BRSK1, BTG1, BUD23, C2orf81, CAAP1, CABIN1, CACNA2D3, CACNB1, CACNB3, CADPS, CALD1, CAMK1, CAMK2G,
CAMTA1, CAPN15, CAPN5, CARD10, CARD19, CARM1, CARS1, CAV1, CAV2, CAVIN1, CBX5, CBX6, CCDC106, CCDC117, CCDC12, CCDC18, CCDC3, CCDC71, CCDC74A, CCDC77, CCNB1IP1, CCNDBP1, CCPG1, CCT6A, CCZ1B,
CD109, CD151, CD55, CD59, CD74, CDC123, CDC26, CDC42EP1, CDC42EP3, CDC42EP4, CDCA5, CDCA7L, CDH13, CDH2, CDK14, CDK16, CDK18, CDKN1B, CDKN2B, CDR2L, CELSR2, CELSR3, CEND1, CEP72, CERS2,
CFAP263, CGAS, CGREF1, CHI3L2, CHPF2, CHRM3, CHST1, CHST3, CIDEB, CIITA, CISD3, CKAP4, CKB, CLDN15, CLDND1, CLU, CMSS1, CMTM3, CNN3, CNNM3, CNOT12, CNPY2, CNPY3, CNPY4, COA1,
COG5, COL12A1, COL18A1, COL4A2, COL6A1, COL6A2, COL8A1, COLGALT1, COPS6, COQ8A, COX19, CPSF4, CRCP, CREB3L2, CREB5, CRIM1, CRISPLD2, CRKL, CRYBG1, CS, CSGALNACT1, CSNK1E, CSNK2A2, CSRP2, CTDSP1,
CTDSP2, CTNNAL1, CTSB, CTSC, CTXN1, CUEDC1, CYB561, CYCS, CYP26B1, CYP27C1, DAGLB, DALRD3, DBNDD1, DCAF1, DCAF12, DCAKD, DCBLD1, DCBLD2, DCPS, DDIT4, DDR1, DDX10, DDX56, DEAF1, DENND1A,
DENND5A, DEPTOR, DESI2, DFFA, DGKZ, DGUOK, DHRS13, DHRS4, DHX30, DHX34, DIS3, DISP1, DIXDC1, DKK3, DLGAP3, DMAC1, DMTN, DNAAF5, DNAH9, DNAJB6, DNAJC14, DNAJC2, DNAJC6, DNPEP, DNPH1,
DNTTIP1, DPAGT1, DPF2, DPH5, DPM2, DPY19L1, DPY19L2, DPYSL2, DPYSL3, DRAP1, DRD2, DTWD1, DUSP12, DUSP16, DUSP2, DUSP8, DVL1, DYM, EBF3, EBF4, EBPL, ECE1, ECSIT, EDIL3, EEIG1,
EHBP1L1, EHMT2, EIF1, EIF1AX, EIF2A, EIF2AK4, EIF3B, EIF3D, EIF3J, EIF4EBP1, EIF4H, EIF5, ELF4, ELOVL4, ELOVL6, ELP2, EMILIN1, EML1, EN2, ENTPD6, ENTR1, ENTREP3, EPB41L2, EPHB3, EPHB4,
EPHX1, EPOP, EPS8L2, ERBB2, ERBB3, ERMARD, ERP29, ERRFI1, ESPN, ESYT1, ETF1, EXOSC5, EXOSC8, EXT2, EZR, FABP6, FAM107B, FAM111B, FAM133A, FAM149B1, FAM20C, FAM216A, FAM3C, FAM81A, FAM89B,
FANCF, FBH1, FBL, FBXL3, FBXO41, FBXO7, FERMT1, FERMT3, FGF1, FGF13, FGFRL1, FGG, FIBP, FIS1, FJX1, FKBP11, FKBP9, FLOT1, FLOT2, FLRT3, FMNL3, FNTA, FOSL1, FOSL2, FOXC1,
FOXF1, FOXK1, FRA10AC1, FRMD3, FRMD5, FRMD8, FSCN1, FSTL3, FTSJ1, FUCA2, FURIN, FYRD1, G6PC3, GAA, GALNT15, GAR1, GAS2L1, GATA6, GATD3, GDF11, GDI2, GET4, GFPT2, GIT1, GLI2,
GLI3, GLIS2, GLRB, GMDS, GMNN, GNA12, GNAI2, GNG11, GNL3, GNPAT, GPAT3, GPC6, GPN3, GPR153, GPR176, GPRC5A, GPSM1, GRB10, GRIK5, GTF2H1, GTF2I, GTF3A, GTPBP4, GUCD1, H3-3B,
HAUS2, HDAC2, HDAC5, HDAC7, HDGF, HEATR6, HEG1, HIBADH, HILPDA, HIRA, HLA-B, HLA-DMA, HLA-DPA1, HLA-DRA, HLA-DRB3, HMBS, HMGA1, HMGXB4, HNRNPD, HOMER3, HORMAD1, HOXB9, HOXC10, HOXC11, HOXC4,
HPCAL1, HRNR, HSCB, HSPA14, HTATIP2, HTR7, HTRA2, HYOU1, ICAM5, ID1, IDS, IFI30, IFITM3, IFRD1, IFRD2, IGF2BP2, IGF2BP3, IGFBP6, IGSF9B, IKZF4, IL31RA, IMPA2, IMPDH1, IMPDH2, INF2,
ING3, INO80, INTS13, INTS15, INTU, IP6K2, IRAK1, ITGA3, ITGA5, ITGB8, ITPA, ITPR2, ITPRIP, IVD, JAG1, JMJD8, JOSD2, JPT1, JUN, KATNB1, KCNB2, KCNG1, KCNK5, KCNMA1, KCNN4,
KCTD14, KCTD9, KHDRBS3, KIAA1217, KIAA1671, KIAA1755, KIAA2013, KLF5, KLHDC4, KRABD3, KRT18, KRT80, KSR1, L1CAM, LAMA2, LAMB1, LANCL2, LAPTM5, LARP4, LARP4B, LARP6, LEMD2, LETMD1, LGR4, LIF,
LIMCH1, LIMK1, LMAN1, LMCD1, LMO4, LOC102724560, LOXL2, LPCAT2, LPCAT4, LRIG2, LRIG3, LRP1B, LRRC37B, LRRC56, LRRC61, LSM5, LTBP4, LTBR, LURAP1L, LY6K, LYPD1, LYRM4, LZTR1, MACROD1, MAFK,
MAMLD1, MANBAL, MAP1B, MAP3K4, MAP4, MAPKAPK5, MAPT, MARCHF9, MBD4, MCFD2, MCM7, MCM9, MCRS1, MCU, MDGA1, MDH2, MDK, MEIS3, MELTF, MEN1, MEPCE, METAP1, METAP2, METTL25B, METTL26,
METTL2A, METTL2B, MEX3A, MGAT5B, MID1IP1, MIEN1, MINDY4, MIURF, MKKS, MLLT6, MMP2, MMS22L, MOCOS, MOGS, MPP3, MPST, MRPL23, MRPL42, MRPL48, MRPS2, MRPS24, MRPS26, MRPS27, MRPS34, MSRB3,
MT1E, MTA1, MTA2, MTAP, MTCH2, MTFP1, MTG2, MTHFD1L, MTHFD2, MTMR2, MTRR, MUC5B, MUSK, MX2, MXD4, MXRA8, MYBBP1A, MYC, MYCBP2, MYEOV, MYG1, MYL6B, MYNN, MYORG, MYRF,
MZT1, MZT2A, NAAA, NABP2, NACA, NADK, NADK2, NAT10, NBEAL2, NBPF10, NBPF15, NCBP2, NCKIPSD, NCOA5, NCOR2, NCS1, NDRG3, NDUFAB1, NDUFAF3, NECTIN1, NEDD4, NEDD9, NF2, NFIX, NFRKB,
NGFR, NHERF2, NIBAN2, NID1, NKAPD1, NKX2-5, NKX2-6, NKX3-1, NLE1, NME3, NME7, NOL3, NOL4L, NOL6, NOP16, NOTCH1, NOTCH2NLB, NPEPPS, NPM3, NPPC, NPR2, NPRL3, NQO2, NREP, NRIP1,
NRP1, NRSN2, NSMF, NSUN5, NT5C, NT5C3A, NT5DC2, NT5E, NTHL1, NTMT1, NUB1, NUBP2, NUDCD3, NUP160, OAF, OCIAD2, OGDH, OGFOD2, OLFML2A, OPHN1, OPN4, ORAI2, ORMDL2, OSBP2, OSBPL6,
OSGEPL1, OXCT1, P2RX5, P2RX6, P3H3, P3H4, P4HTM, PA2G4, PACSIN3, PALS2, PAN3, PANX2, PAPPA, PAQR5, PARP12, PARP8, PATZ1, PAWR, PAXX, PCBP2, PCDH18, PCED1A, PCNX2, PCOLCE, PCOLCE2,
PCYT1A, PDCD11, PDCD6, PDE1C, PDGFRB, PELI1, PERP, PES1, PEX16, PFDN2, PFKFB3, PFKM, PFKP, PGM2L1, PHB2, PHF10, PHF3, PHGDH, PHLDB2, PIEZO2, PIGO, PIH1D1, PIM3, PIP4K2B, PITPNB,
PITPNM2, PITRM1, PKN2, PLA2G4A, PLAUR, PLCD3, PLCE1, PLEKHG5, PLOD1, PLOD3, PLP2, PLPP4, PLXNA3, PMS1, PMS2, PNPLA2, PODXL, POLD2, POLR1E, POLR2H, POM121, POM121C, POMZP3, POPDC3, PORCN,
PPA1, PPIF, PPM1E, PPOX, PPP1R35, PPP2R1B, PPP2R2A, PRDM4, PRDX2, PRELID3A, PRKAA1, PRKAB2, PRKAG1, PRKAR2B, PRKCA, PRKG1, PRKRIP1, PROCR, PRPF38B, PRPF40B, PRRX1, PSAT1, PSMC3IP, PSMG3, PSMG4,
PSPH, PTER, PTGER2, PTGES, PTGES2, PTGFR, PTMS, PTPMT1, PTPN12, PTPRA, PTPRE, PTPRH, PTPRK, PTS, PUS7, PVR, PYGB, PYM1, QARS1, QSER1, QSOX2, RAB31, RAB7B, RAB8B, RAC2,
RAD51C, RAD51D, RALA, RANGAP1, RAP1A, RAP1GAP2, RAPH1, RARA, RARG, RASIP1, RASSF1, RBBP9, RBL1, RBMX, RCC1, RCN1, REPIN1, REXO2, REXO4, RFFL, RFX5, RFX7, RGPD2, RGS16, RHBDD2,
RHBDD3, RHOB, RHOBTB1, RHOC, RILPL2, RIN1, RIN2, RINT1, RIOK3, RITA1, RNASEH1, RNASEH2B, RNF123, RNF157, RNF214, RNF215, RNF217, RNF26, RNF41, ROBO1, RP9, RPF1, RPF2, RPL12, RPL14,
RPL17-C18orf32, RPL22, RPL22L1, RPL23, RPL36, RPL37, RPL7A, RPL7L1, RPRD1A, RPS13, RPS19BP1, RPS25, RPS29, RRAD, RRAS2, RRP9, RSAD1, RSKR, RSL24D1, RTL10, RTL6, RTL8B, RUNX1, RWDD2B, RXRA,
RXYLT1, S100A10, S100A13, S100A2, S100A4, S100A6, S100A9, SACK1G, SAMD11, SARM1, SATB2, SCAP, SCARA3, SCARB1, SCMH1, SCRN1, SDF4, SDHA, SDK1, SEC14L2, SEC14L3, SEH1L, SEL1L3, SELENOH, SELPLG,
SEMA3B, SEMA3C, SEMA6B, SENP1, SEPHS1, SERGEF, SERPINA2, SERPINA5, SETD7, SH2D4A, SH3BGRL, SH3BGRL3, SH3BP1, SH3D19, SHISA2, SHISA5, SHISAL1, SIDT2, SIGMAR1, SINHCAF, SIPA1, SKA3, SLC12A8, SLC13A3, SLC16A1,
SLC16A7, SLC17A9, SLC19A1, SLC1A5, SLC22A23, SLC22A4, SLC25A10, SLC25A19, SLC25A22, SLC27A4, SLC29A1, SLC29A2, SLC2A1, SLC2A12, SLC35C1, SLC35D4, SLC35E4, SLC35F2, SLC35G1, SLC35H1, SLC36A4, SLC38A2, SLC39A14, SLC45A3, SLC48A1,
SLC4A2, SLC5A3, SLC6A15, SLC6A9, SLC7A1, SLC7A11, SLCO4A1, SLFN11, SLIT2, SLPI, SMAD3, SMAD4, SMARCB1, SMARCC2, SMARCD1, SMARCD2, SMC5, SMG5, SMG9, SMIM11, SMIM44, SMOX, SMUG1, SMURF1, SMURF2,
SMYD5, SNAPC1, SNRPF, SORBS3, SORD, SOWAHC, SOX12, SOX2, SPATA13, SPECC1L, SPHK2, SPPL2A, SPTBN2, SRD5A1, SREBF1, SRI, SRPK1, SRPRA, SRPX2, SRRM3, SRXN1, SSBP1, SSRP1, ST3GAL3, ST6GALNAC4,
ST6GALNAC6, STARD13, STC2, STEAP3, STK17A, STK32B, STOML2, STON1, STPG1, STT3A, STX2, STYXL1, SUGT1, SULF1, SULF2, SUMF2, SUN1, SUN2, SUPT4H1, SUPV3L1, SYNGR2, SYNJ2, SYT12, TAF1D, TAF6,
TAGLN2, TANK, TAPBPL, TARBP2, TARS1, TASOR, TATDN1, TBK1, TBL2, TBX3, TBXAS1, TCAIM, TCEA3, TCF12, TCF7L1, TCF7L2, TDRD1, TENM3, TEX261, TFAP4, TFDP1, TFE3, TFPI, TFR2, TGFA,
TGFB1, TGFB2, THAP12, THOC5, THOC6, THRA, TIMCC, TIMP1, TKFC, TKT, TLCD1, TLE3, TLE5, TLN2, TLR6, TM4SF1, TMBIM6, TMC7, TMED4, TMEM106C, TMEM126B, TMEM132A, TMEM167B, TMEM181, TMEM201,
TMEM209, TMEM216, TMEM218, TMEM243, TMEM244, TMEM248, TMEM258, TMEM39B, TMEM59L, TMEM69, TMTC2, TMUB1, TMX2, TMX3, TNFAIP1, TNFAIP2, TNFRSF12A, TNFRSF19, TNFRSF1A, TNFRSF1B, TNK2, TNNC1, TNPO3, TOMM34, TP53I13,
TPCN1, TPGS2, TPST2, TRAM2, TRDMT1, TRIB3, TRIM13, TRIM16, TRIM37, TRIM44, TRIM56, TRIM65, TRIM8, TRIOBP, TRIP13, TRIP6, TRPM8, TRPS1, TRPV4, TSC22D1, TSKU, TSLIG3B, TSPAN5, TSPYL1, TTC17,
TTC19, TTC33, TTC39C, TTC7A, TTLL12, TUBA1A, TUBA1C, TUBGCP4, TWF2, TWNK, TXN2, TXNDC5, TXNIP, TXNL1, TYSND1, U2AF1, UAP1, UBAP1, UBAP2, UBE2H, UBE2J2, UBE2L3, UBE3C, UBL4A, UGT8,
UIMC1, UNC119B, UNK, UPF2, UPP1, USP11, USP12, USP19, USP36, USP42, USP6NL, UTP4, VAPA, VCL, VEGFC, VEZF1, VKORC1L1, VPS37B, VPS72, WASF1, WDR4, WDR5, WDR73, WDR74, WDR75,
WDR77, WIPF1, WNT10B, WWP2, XPO4, XPO5, XPOT, XYLB, YBX3, YDJC, YES1, YWHAH, ZBED3, ZBTB12, ZBTB35, ZBTB44, ZBTB7A, ZC3H10, ZC3HAV1, ZDHHC13, ZDHHC4, ZDHHC5, ZFAND1, ZFAND2A, ZFPL1,
ZMIZ2, ZNF207, ZNF280D, ZNF282, ZNF326, ZNF365, ZNF385A, ZNF395, ZNF462, ZNF511, ZNF517, ZNF521, ZNF589, ZNF664, ZNF740, ZNF746, ZNF800, ZNF862, ZNHIT3, ZNRD2, ZNRF3, ZSWIM4, ZYX

Down-regulated or lower (1125):
AARS1, AARS2, ABCD1, ABHD17A, ACBD3, ACO2, ACOT11, ACOT7, ACP5, ACSF2, ACSL1, ACSS2, ACTA2, ACTR2, ACVR1, ADAM23, ADAT1, ADGRG1, ADI1, ADIPOR1, ADRM1, AEBP1, AEN, AFAP1L1, AFF3,
AFF4, AKAP8L, AKIRIN1, AKR1A1, ALDH1A1, ALDH1A3, ALDH2, ALDH4A1, ALDH7A1, ALG8, ALKBH7, ALS2, AMOT, ANKRD13C, ANKRD13D, ANKRD44, ANKRD46, ANKRD50, ANKRD54, ANKRD6, ANKS1A, ANO1, ANXA4, ANXA5, ANXA6,
AP1S2, AP2A1, AP2S1, AP3D1, APBB1, APOD, APOLD1, ARAP1, ARFGAP1, ARHGAP39, ARHGAP4, ARHGAP42, ARHGAP45, ARHGDIA, ARHGEF17, ARHGEF18, ARHGEF5, ARL6IP1, ARL8B, ARMC5, ARMCX2, ARMCX3, ARMH4, ARRB1, ARRDC4,
ARVCF, ASAH1, ASAP1, ASAP2, ASMTL, ASPNAT, ASRGL1, ATAD1, ATAD2, ATF5, ATG4B, ATG4C, ATMIN, ATP1B3, ATP5IF1, ATP6AP1, ATP6AP2, ATP6V0A1, ATP6V0D1, ATP6V0E1, ATP6V1A, ATP6V1B2, ATP6V1C1, ATP6V1G1, ATP6V1H,
ATP7A, ATP7B, ATP8B2, B4GALT4, B4GALT5, BAALC, BABAM1, BACE2, BAHCC1, BAIAP2, BAMBI, BAX, BAZ2B, BCAN, BCAS3, BECN1, BEX4, BFAR, BFSP2, BHLHE40, BICDL1, BLCAP, BMP2K, BMPR2, BNC2,
BOK, BRMS1L, BTBD1, BTBD10, BTG2, BTG3, BUB1, C11orf24, C11orf96, C19orf12, C1orf21, C1orf216, C21orf91, C2CD2, CABLES2, CACNA1H, CADM4, CALM1, CALM3, CAMK4, CAPN3, CAPZB, CARMIL1, CASKIN1, CBX1,
CCDC137, CCDC85C, CCDC86, CCL18, CCND1, CCNF, CCNG1, CCS, CD63, CD70, CD82, CD99, CDC16, CDC23, CDC42, CDC42BPG, CDCA8, CDK2, CDK2AP2, CDK5R1, CDKN2C, CDPF1, CELF2, CEP131, CEP170B,
CEP70, CERS4, CERT1, CFAP90, CFDP1, CGGBP1, CHD1, CHERP, CHFR, CHKA, CHMP2B, CIB2, CITED1, CLCN5, CLCN7, CLEC11A, CLEC1B, CLINT1, CLNS1A, CLPTM1, CLSTN1, COL15A1, COMMD1, COMMD4, COPS8,
COPS9, CORO1B, CORO1C, CPEB2, CPEB4, CPM, CPNE1, CPT2, CPVL, CPXM2, CRABP1, CREBRF, CRK, CRY1, CRYAB, CSNK1D, CST1, CSTB, CTHRC1, CTNNB1, CTSA, CTSF, CTSG, CTSH, CTSK,
CTSO, CTSV, CTTN, CUL4B, CX3CL1, CYB561A3, CYB5B, CYBA, CYP27A1, CYP3A5, CYP51A1, CYRIB, CYTH3, CYTL1, DAAM2, DAB2, DACT1, DAPK1, DCAF15, DCAF5, DCAF7, DCP2, DCXR, DDX19A, DDX3Y,
DDX60L, DECR1, DEPDC1, DEPDC1B, DERA, DGAT1, DHCR24, DHCR7, DIPK1B, DLC1, DLL3, DMBX1, DNAJA4, DNAJB1, DNM2, DOCK9, DPEP3, DPP3, DSG2, DTD1, DTWD2, DUSP15, DUSP3, DUSP4, DUSP6,
DUSP9, DVL2, EAF1, ECM1, EDC4, EDEM1, EDNRB, EEIG2, EFCAB14, EFEMP2, EFHD1, EFR3A, EFR3B, EGFL7, EGLN1, EHD3, EHHADH, ELL, ELMO2, EMB, EMC10, EMP1, ENO2, EPAS1, EPB41,
EPB41L3, EPG5, EPHA8, EPM2AIP1, EPS15, ERCC2, ERO1A, ETNK2, ETV1, ETV3, ETV5, EVA1A, EXOC8, EXTL1, EYA4, F11R, F2R, FABP5, FADD, FAM111A, FAM169A, FAM174B, FAM178B, FAM217B, FAM241B,
FAM32A, FAM89A, FAM91A1, FARP1, FARP2, FASN, FBLN1, FBXO32, FBXW11, FCMR, FDFT1, FDXR, FGD1, FIP1L1, FKBP15, FMNL2, FN3K, FN3KRP, FNIP1, FNIP2, FOXL2, FRMD6, FSTL1, FXYD5, FZD6,
FZR1, G3BP1, G3BP2, GADD45A, GALM, GALNT14, GAREM2, GAS2L3, GASK1B, GATA4, GATAD2A, GCNT2, GDPD5, GFM1, GFPT1, GFUS, GGA2, GINS2, GIPC1, GIPC3, GJB1, GK, GLCE, GLMP, GLUL,
GM2A, GMIP, GMPR, GNA11, GNAS, GNG12, GNG7, GNPDA1, GNPTAB, GNPTG, GPAA1, GPAT4, GPC4, GPD2, GPM6B, GPR19, GPR27, GPRC5B, GPRIN1, GPS1, GPX1, GRAMD4, GREB1, GRID1, GRINA,
GRN, GSDMD, GSN, GSTO1, GTF2F1, GTF3C3, GTSE1, GXYLT1, GYG2, GYPC, H1-0, H2AC11, H2AJ, H2AZ1, HABP4, HADHB, HAS2, HBEGF, HECTD3, HERC6, HERPUD1, HES6, HEXB, HEXIM1, HEY1,
HGH1, HGS, HHAT, HIF1AN, HIP1R, HJURP, HMG20A, HMG20B, HMGCR, HMGCS1, HMGXB3, HNRNPA3, HOXA10, HOXB7, HOXC12, HRH2, HSD17B11, HSD17B14, HSPA1A, HSPA2, HTRA1, HYCC2, ICAM1, ID2, IDH1,
IDH2, IDI1, IER5, IFI6, IGFBP2, IGFBP3, IGFBP4, IGSF8, IL16, IL1RAP, ILRUN, INAVA, INPP4B, INPP5B, INSIG1, INTS6L, IP6K3, ITGA9, ITPKB, JAG2, JAK2, JARID2, JAZF1, KANK1, KAT2B,
KAZN, KCNAB1, KCNAB2, KCNH1, KDM3A, KDM5B, KDM5D, KHDRBS1, KHSRP, KIAA1614, KIF20B, KIT, KLHL15, KLHL27, KMT5B, KRTAP13-2, LAMA4, LAMC3, LBX1, LDLR, LGALS3, LGI3, LGMN, LIMK2, LINS1,
LITAF, LMBR1, LMTK1, LNPK, LNX2, LOC112694756, LONP2, LONRF1, LOXL4, LPAR2, LPIN3, LPXN, LRMDA, LRP12, LRP3, LRPAP1, LRRC45, LRRC4B, LRRK2, LSAMP, LSM14B, LTK, LURAP1, LY6E, LYPD6,
LYPD6B, LYSET, LYSMD4, LYST, LZTS1, M6PR, MACROH2A1, MACROH2A2, MAFF, MAGED1, MAGEH1, MAP10, MAP1LC3A, MAP1LC3B, MAP3K6, MAP6D1, MAPRE1, MARCHF7, MARCKSL1, MARK4, MATN2, MBOAT2, MC1R, MCF2L, MCOLN1,
MCRIP1, MDFI, MDGA2, MDM2, MED14, MEGF6, METTL9, MFGE8, MFSD12, MGAT5, MGLL, MGST3, MIA, MICAL1, MICB, MICOS10-NBL1, MIMS2, MITF, MKRN2, MLANA, MLPH, MMP14, MMP15, MMP8, MMP9,
MOB1B, MOGAT1, MOK, MON1B, MORC3, MORC4, MOSPD2, MPG, MPP2, MPZ, MREG, MRPL11, MRPL12, MRPL21, MRPL44, MRPS9, MSL3B, MSMO1, MTFR1L, MTSS1, MVD, MXI1, MYEF2, MYO1B, MYO1D,
NALF2, NAP1L5, NAPRT, NAPSA, NARS2, NCAM1, NCAM2, NCK2, NDE1, NDUFA10, NDUFAF8, NDUFC2, NDUFS8, NDUFV1, NFAT5, NFKBIE, NFYC, NGLY1, NHSL1, NKD1, NKX2-4, NLRP2B, NOAZFP, NPC2, NPHP3,
NPLOC4, NPR1, NPTX2, NR4A3, NRG3, NRIP3, NRROS, NSG1, NUBPL, NUCB1, NUDT14, NUDT22, NUDT4, OBSCN, OGDHL, OPLAH, ORC6, OSBPL9, OSGIN1, OSTC, OSTF1, OSTM1, OTOF, OXA1L, P2RX7,
P3H2, P4HA3, P4HB, PACS1, PAG1, PAK4, PANK3, PAPLN, PAQR8, PARD6G, PARP10, PARP9, PAX3, PCDHGC3, PCIF1, PCSK1N, PCYT2, PDE3A, PDE3B, PDE8A, PDF, PDK2, PDK3, PDP2, PDXDC1,
PELI2, PEPD, PER3, PFKFB2, PFKL, PGAM2, PGM1, PGRMC1, PHACTR1, PHF23, PHLDA1, PHLDA3, PHTF2, PI15, PI4K2A, PIGA, PIGM, PIK3CB, PIK3R3, PIMREG, PINX1, PIP4K2A, PIP4K2C, PIP4P2, PIR,
PKNOX2, PKP1, PLA1A, PLAAT5, PLCG1, PLCG2, PLEKHA2, PLEKHA4, PLEKHA5, PLEKHA7, PLEKHB2, PLEKHF1, PLEKHM2, PLEKHO2, PLK2, PLSCR1, PLXNC1, PNMA6A, PNRC2, POGLUT2, POLR2K, POMGNT1, PPIP5K2, PPM1K, PPP1CA,
PPP1R13B, PPP1R14A, PPP1R37, PPP1R3D, PPP2CA, PPP2R1A, PPP4R3A, PPP4R4, PPP6R3, PRAME, PRDM13, PRDM7, PRDX1, PRIMA1, PRKCZ, PRKD2, PRMT7, PRRC1, PRSS35, PRXL2A, PSEN2, PSMB4, PSMC4, PSMD10, PTK7,
PTP4A3, PTPN1, PTPN3, PTPRM, PTPRU, PTTG1, PTTG1IP, PUF60, PURA, PXMP2, PYGL, QPCT, QTMAN, RAB11A, RAB17, RAB1A, RAB1B, RAB20, RAB22A, RAB27A, RAB32, RAB38, RAB44, RAB5C, RAB6B,
RAB7A, RAB9A, RABAC1, RADIL, RADX, RAMAC, RAMP1, RANBP10, RAP1GAP, RAP2B, RARB, RASA3, RASSF3, RBM11, RBM3, RBM38, RBM4, RBMS1, RCC2, RCHY1, REEP6, RELL1, RELT, RENBP, RETSAT,
RFLNB, RFTN1, RGS1, RGS10, RGS12, RGS20, RGS9BP, RHOBTB3, RHOQ, RIPK4, RNASE3, RNF130, RNF144A, RNF145, RNPEP, RNPEPL1, RO60, ROPN1, RORA, RPS6KA4, RPS6KA5, RPS6KB2, RRAGC, RRAGD, RRM2,
RRM2B, RTN4R, RTN4RL1, RUNX3, RYBP, S100A1, S100B, SACK1D, SALL2, SAMD4A, SAMM50, SAP130, SAR1B, SATB1, SC5D, SCD, SCD5, SCFD2, SCGB1D1, SCGN, SCPEP1, SCRIB, SDC3, SDCBP, SEC13,
SEC22B, SEC24A, SEC31A, SEC61A1, SELENBP1, SEMA6A, SEMA6D, SENP7, SEPHS2, SEPTIN11, SEPTIN2, SEPTIN6, SEPTIN8, SERINC5, SERPINH1, SFMBT1, SGCD, SGK1, SGK3, SGPP1, SH3BGRL, SH3BP5, SH3TC1, SHC1, SHCBP1,
SIN3B, SIRPA, SKAP2, SKIC8, SLC12A2, SLC12A7, SLC18B1, SLC23A1, SLC25A25, SLC25A4, SLC25A5, SLC27A3, SLC2A10, SLC2A3, SLC30A1, SLC30A2, SLC31A1, SLC35F6, SLC38A10, SLC40A1, SLC43A3, SLC44A2, SLC44A3, SLC5A10, SLC71A2,
SLC9A1, SLF2, SMAD6, SMAD9, SMARCA1, SMC6, SMIM29, SMPD1, SMPDL3A, SNAI2, SNCA, SND1, SNN, SNPH, SNTB1, SNTB2, SNX1, SNX10, SOAT2, SOCS2, SORT1, SOX13, SOX8, SPATA2, SPATA22,
SPIRE1, SPON2, SPRTN, SPRY1, SPRY4, SPSB1, SQLE, SQSTM1, SRD5A3, ST3GAL5, ST3GAL6, ST6GAL1, ST6GALNAC2, ST8SIA1, STAG3, STAM, STARD10, STAT1, STAT5A, STK10, STK24, STK32A, STMN1, STOM, STX3,
STX7, STXBP1, STXBP5, STXBP6, SUCNR1, SULT4A1, SUSD6, SWAP70, SYCE1, SYDE1, SYNGR1, SYNJ1, SYNJ2BP, SYTL2, TAB3, TAF7, TANGO2, TAOK3, TBC1D14, TBC1D2B, TBC1D7, TBCD, TBX2, TC2N, TCF25,
TDRD10, TDRD7, TEAD1, TEKTIP1, TENT5A, TESK2, TEX15, TFAP2A, TFCP2L1, TFEB, TFPT, TGFBR1, TGFBR2, TGFBRAP1, THBD, TIMM50, TINCR, TLNRD1, TLX3, TM7SF3, TMC6, TMCC2, TMEM109, TMEM131, TMEM167A,
TMEM214, TMEM215, TMEM219, TMEM229B, TMEM255A, TMEM33, TMEM59, TMEM98, TMF1, TNFSF12, TNKS2, TOM1L2, TOX4, TP53INP2, TP53RK, TPCN2, TPM2, TPPP, TPRG1L, TRAF3IP2, TRAF4, TRAK2, TRAPPC10, TRAPPC11, TRIB2,
TRIM62, TRO, TRPC4AP, TRPV2, TSNAX, TSPAN10, TSPAN14, TSPAN3, TSPAN7, TSPAN9, TSPYL2, TSPYL5, TTR, TTYH2, TUBB2A, TUBB3, TWIST2, TXLNA, TYK2, TYW2, UAP1L1, UBL3, UBQLN2, UFD1, UGCG,
UGT2B7, UQCRC2, UQCRFS1, UROD, USB1, USF2, USP35, USP43, USP48, USP51, USP53, USP7, USP9Y, VAC14, VAT1, VLDLR, VNN2, VOPP1, VPS35L, VPS53, VSTM2L, WASHC5, WDFY1, WDR26, WDR81,
WDR91, WFS1, WIPF3, WLS, WNK4, WTIP, XAB2, XPC, XPNPEP1, XYLT1, YIF1A, YPEL5, YWHAB, YWHAZ, ZBTB40, ZC3H7A, ZCCHC14, ZEB2, ZFAND5, ZFYVE16, ZMAT3, ZNF132, ZNF134, ZNF148, ZNF175,
ZNF233, ZNF274, ZNF280B, ZNF302, ZNF317, ZNF331, ZNF354C, ZNF362, ZNF502, ZNF503, ZNF506, ZNF518B, ZNF528, ZNF532, ZNF549, ZNF558, ZNF577, ZNF595, ZNF654, ZNF689, ZNF703, ZNF714, ZNF827, ZNF845, ZNF853

Gene set: GSE213588 10 V 4 TRAMETINIB HUMAN
Study: GSE213588
